# Berberine

Organism: Homo sapiens
Source: Enrichr library LINCS L1000 Chem Pert Consensus Sigs
Set type: genes differentially expressed after treatment with a drug or compound
Resource: https://maayanlab.cloud/sigcom-lincs/#/Download

Up-regulated or higher (245):
SORBS1, RUBCNL, GPM6A, LDHB, GFAP, CXCR4, FLT3, PRKCA, PGAM1, ENO1, ADD3, LAMC2, MCCC2, PSIP1, PDIA3, CNN1, NCAM1, METRN, HSP90AA1, RMND5A, NRN1, MIF, STC2, PRDX3, RAB29,
CCNI, SERINC5, KCNAB1, LGR5, SLC4A4, GLDC, RAN, FERMT1, FBP1, SSBP1, SORD, EIF2S3, GLUL, TPI1, GLUD2, HSP90B1, GAD1, PDE4B, ACSL5, ANP32E, NAP1L1, LYN, HERPUD1, NPM1, KDM3A,
DNTT, RPIA, PJA2, HNRNPA1, ATP5MC3, WIF1, SPRR3, ADA, KRT13, CCDC47, TYRP1, EIF4B, SIAH2, LEF1, SATB2, NUDT4, ESR1, STEAP1, BATF3, NRCAM, SELL, SLC25A37, RCN1, YWHAZ, TYMS,
ZFP36L2, IMPDH2, SLC7A1, DUT, HMOX1, LPP, DMAC2L, SLC25A3, LMO4, PDIA6, SRSF1, ATP2B4, PUM2, SCRG1, CANX, REEP5, BEX1, PHACTR1, DIAPH2, GLUD1, KLK11, PFKP, RAD23B, JAM2, DIO2,
CDV3, ME2, TNPO1, ERBB4, CNR1, SCN3A, CASP2, SERPINA3, SACS, FABP5, OXTR, GRAMD1C, PDK1, FKBP11, BCHE, CHST11, PLOD2, ACAT2, SMC2, ATP1B3, LRP4, DLST, SCD, ANXA6, AKAP12,
LMO2, HAT1, SMAGP, TOMM20, PKIA, HSD17B4, SERPINB2, ALDH1A2, PLCB1, MSN, B4GALT6, MYBPC1, DES, BCAT1, DNMBP, CDH3, SLC5A6, IL13RA2, ALDH5A1, RMND1, PODXL, PLN, DHFR, SCUBE2, LTA4H,
GPM6B, GHITM, FOXC1, PLP1, SET, ERAP2, DDX21, P4HA1, PSAT1, PPA1, TESC, ADAM10, ARHGAP32, ATP5MC2, CTNNA2, ELF1, IL6ST, AQP4, DSG2, CDH2, HNRNPA3, ETNPPL, BAG2, RHOB, E2F2,
RPL14, PEBP1, SUCLG2, SLC6A1, IDH2, XPOT, MYLK, YWHAE, HOMER1, TMOD1, CEP63, C1QBP, MAP4K4, ANP32A, XRCC5, POLG2, GAP43, GREB1, SLCO1B3, VCL, AGPAT5, ATF4, TRIM9, AK4, PMP2,
ASCL1, PRUNE2, HNRNPA2B1, ADRB2, HMGN1, COX7C, FABP7, PCP4, EMX2, PDE8B, PNISR, ECPAS, ACP6, RBBP4, MYB, HSPD1, IGFBP5, AZIN1, HMGB1, HAL, LY6D, PTPN11, XPO1, NLGN1, CSPG5,
SORL1, SPINK1, MRPS16, PAICS, TMBIM6, ALCAM, HNRNPD, RAB25, USP46, ATF5, CCT2, AMACR, RAB11FIP2, TUBB, SH3BGRL, DNAJA3, SEC61B, ATP5F1A, ATP1A2, TNKS2

Down-regulated or lower (246):
EPYC NUAK1 ABCC3 PSMF1 TMEM176B B4GALT3 RARRES2 SPON1 ZNF586 CDS2 AMIGO2 ABHD3 PIK3R3 BRD4 PTPRF FBN2 CNIH4 PDGFD POSTN GRB7 UROD TMEM158 JAG1 AKR1B10 S100A9
AKR1C1 CDKN1A CXCL11 TES CLC TOX3 PLXNC1 PHACTR2 COL10A1 SDC1 ASS1 KIF14 FRZB ZNF395 CGA PRKCI TIMP1 PEG10 COMP THBS1 GPRC5C CCR5 POR OSBPL10 TIMP3
MEST FKBP4 CARD10 KRT81 TRIB2 GABRE TLR4 LEPROTL1 EIF1AY GCNT3 MMP1 DAB2 TGFB1 GADD45A CA2 PRDX2 ADIPOQ HSPA6 ACOT13 SST FCER1A RCBTB2 KLHDC2 CPA3 LGR4
TESK1 SLC4A2 SLC12A8 STX3 RND3 GCH1 KRT18 IKZF1 CLEC3B CD55 NVL CDH11 CXCL2 AQP3 A2M LAPTM4B DLK1 CACNA2D2 TSPAN15 SAMSN1 SOCS1 AKAP9 NOTCH1 COG7 MMP2
RUNX3 CD84 LXN G6PD FBN1 CDC20 IL7R MAF SLPI CLEC7A INHBB SMARCD3 FABP4 LGALS3BP DPP4 CRISP3 NFATC3 TNFRSF21 DSE C3 PCK1 ABCG1 SNAI2 CEBPB ALDH1A1
LPAR2 ADAMDEC1 TFPI2 IMPA2 TPP1 LIMCH1 AKR1C3 SCGB1D2 ACAA2 ACP5 FSCN1 IL11 LITAF SGK1 RCAN2 CASP1 KRT17 THBS2 TPSAB1 INHBA SCGB2A1 GZMA TFAP2A CAMSAP2 TENT4A
SUPV3L1 TGFBR2 CRABP2 TAX1BP3 UFD1 CXCL9 CTSD MAP7 AZGP1 KCNS3 ANOS1 SLC6A3 CCL8 TLR7 FUT1 SGCE ZNF91 CES2 MUC5B NID2 CLCA2 PLA2G4A LPAR6 AK1 RGCC
GREM1 HOXB2 SPP1 ZNF331 KDM5D NIT1 GIMAP4 ATP6V0D1 GAS1 FCGR2B CLEC2B SIGLEC1 RPS4Y1 EXT1 TOB1 SOWAHC PDGFRL CPE DEGS1 RGS16 NNMT DPM3 ISYNA1 RNASE1 HOXD1
CD36 PLEKHA5 GIMAP6 PON3 EVI2A C1QB C3AR1 PLXNB2 AKR1C2 CITED2 CXCL10 ADGRF5 SLAMF7 DCLK1 TCTA ANXA4 CHGB SIRPA GZMK PCNA ARNT2 ANPEP ACADVL GSDMB SDC2
FPR3 SPG7 MFAP5 C1QA RRBP1 PAPSS2 PLEKHM1 DAP CD40 S100A8 TPSB2 CXCL14 RTN2 CTNND1 BTBD3 RTN1 PLA2G7 SERPINE2 LYZ NELL2 STAB1
